# ARFGEF3

Organism: Homo sapiens
Source: CM4AI KOLF21J CRISPRi Gene Perturbation Atlas, Harmonizome

Up-regulated genes (309):
PSMC3IP, UACA, CHRNA6, PDE1C, TLE7, RARB, MAP3K6, MEIKIN, KCNA6, TLDC2, TNFSF10, PCYOX1L, VCX, FAM90A26, NUTM2B, FABP12, OPALIN, CCDC184, GJA5, CSPG4, MYOM3, MAGEL2, BTN3A3, GGN, LOC124901449,
GLIPR1L2, TAFA3, MDGA1, METTL9, VPS13B, TSPAN33, KCNJ9, CSTA, SIX3, C9orf50, DEFB134, PABIR2, HES2, GALNT9, TGM4, TSKS, CIBAR2, MPND, PHOSPHO1, DEFB123, HCRT, NTF4, RPL37, PDE8B, SPATA31H1,
TWF1, RSPRY1, CHST15, IMPG1, SPPL2A, ASIC3, VTN, GDF7, CD96, ESAM, NFE2, ALDH3A1, EFHB, NVL, FOXP3, SNTN, HSBP1L1, FAM107A, ESPNL, GUCY1A1, SLC25A2, SLC11A1, DUSP29, PCDHGA4, ADAMTSL5,
CLDN5, EPOP, PAX2, RORC, GPRC5A, SAP25, UPK1A, SFTPB, TMEM151A, CDH10, IFT70B, KCNJ4, PLCD4, SEMA4A, ACAD9, GABRB1, SORBS2, TAS2R31, ZCCHC10, CENPV, FSCN2, CLEC19A, PTPN7, LDHAL6B, ERAS,
PCYOX1, C20orf203, LTBP4, XKRX, MPL, CITED1, EMILIN1, FAM9B, C2orf80, DPP9, SF3B2, KRT23, CFAP107, PDE8A, SCIN, QRFP, LRRC36, ABL1, DCAF4L1, TTC36, MBTPS1, DHRS9, TNFRSF11A, ZNF654, SEC24D,
BAHCC1, GABRR2, HAS1, PCDHGB7, PARP10, ADD1, PLXNB2, RNF185, POFUT2, S1PR1, GBX2, CXorf65, CH25H, DENND3, ZNF582, TBX18, OTOF, NPTN, BLVRB, KLHL6, ABCC12, IQCN, ATP2B2, CHST5, PDE7B,
LIPK, MXRA5, LBP, CCDC198, RNF222, GLIS1, C13orf46, IGDCC4, C1QTNF9B, RFESD, ASGR2, GPR20, SPATA31E1, OR10AG1, LCN10, SORCS2, CFAP119, FOXN4, SLA2, MAGEB17, PGAM2, PRDM13, NRSN1, ETV4, MC1R,
MAOB, CENPC, TMIGD3, COMP, DUSP9, CNTN6, TAF1L, ALX1, ZNF146, TMEM229A, SYNPO2L, HHIPL2, BSPH1, MS4A4A, TTC16, SPRR2F, ATOH8, PTGER1, KRTAP2-3, CFAP157, DIRAS2, SCARA5, CD1D, NAPSA, A1CF,
IL5RA, KLK9, SLC4A9, APOL3, C8orf90, LPO, JCAD, POF1B, LRRC51, FZD8, ARL5B, CES4A, SCRN2, MYBPC1, KRTAP13-4, CXCL1, FMOD, JAKMIP1, WNT5A, LYNX1, SLC20A2, ESR1, AGT, ABCA9, SPCS3,
MARCHF1, KLK3, SYT17, LYG2, GAD1, DNAH5, UTS2R, S100A3, RDH12, ANKRD31, NUTM2E, CYP2U1, GJA3, GPR35, LYL1, BECN2, KCTD4, PRB2, MMP28, CYP1A1, UQCC4, MTMR11, ZNF221, SERTM1, TYR,
SUSD2, TOP3A, LMNTD1, OXT, IGSF6, DESI2, SERPINI2, DNAH8, OVCH2, C10orf67, UPP2, SLC4A1, SLC2A2, PKD1, SLC39A12, SLC22A14, NCAN, KLK6, VAMP5, AARS1, ZNF503, FEM1C, RASSF10, FIBIN, CA1,
LCN2, ANPEP, COX7A1, TXLNB, ZP2, RPL37A, PRR29, FETUB, IRF5, FLT3, PALMD, GFY, ZBBX, NFATC3, C2CD4B, FGF4, KLHL30, MSN, PCSK6, SLC38A11, FXYD2, MAFA, OLIG1, ADGRD1, KCNJ12,
KLF1, KISS1, NODAL, SPDYC, TRAPPC3L, C11orf91, FAM181B, CSF1R, FOSB
